# Genes Up-Regulated In Myotonic Dystrophy 1 Markers In Human Skeletal Muscle GSE48828

Organism: Homo sapiens
Source: Enrichr library HDSigDB Human 2021
Set type: gene signatures collected for Huntington's disease research
Resource: https://www.hdinhd.org/

Genes (1286):
TMEM131L, DPF3, RAPH1, PDE7B, MARVELD1, AGO1, NPY6RP, PPP1R3C, MRPS25, SMCP, CASQ1, EEF2K, EFHC1, RASGRP3, TGFB2, BIRC6, LAMA3, TMEM94, ZRSR2, ZNF436, USP40, VPS13A, TMOD2, TMEM8B, ANO1,
RPS6KA6, SNX21, MON2, ATP8A1, ADAMTSL5, RDH5, ZNRF1, MBD5, PCDHB3, PEBP4, AMY2A, BTRC, ICA1L, PHLDB1, DENND2C, AASDH, CHD6, CD109, IL16, SLC23A2, ANK2, NR2C1, PGAP1, FREM2, UGT3A2,
ACTN3, TOB2, ITPKB, MBTPS2, DPY19L2, NCAM1, WNK1, TAS2R3, JARID2, COL4A3, PLCB1, CDS2, SNCA, PIGM, EIF4H, CCDC186, ACHE, PTPRM, ABCA9, AMOTL2, MTMR3, TNFSF10, CLASP2, COLGALT2, ASPN,
NFIA, TUBA1A, AIF1L, KRT33A, COL5A1, RTN4IP1, DDX60, MPHOSPH6, TRHR, TRRAP, SLC2A12, ABCD2, NEK10, FRK, GRAMD1B, PPP2R3A, FANCM, NOTCH2, N4BP2L2, SLC29A2, SFRP4, MYO5C, MATN2, TAPBPL, PTPRD,
ABCA8, SETBP1, TEAD1, DOCK9, SLC25A12, TMEM117, MPHOSPH8, FZD7, XPA, FUBP3, PCID2, ZSCAN30, HEATR6, POFUT3, IFIT2, RBM5, VSNL1, PRRC2C, NEO1, RERGL, ITIH5, TRERF1, CAMK2G, MYO6, PAN2,
LRRTM3, JAK2, MARCKS, TNIK, DIP2A, IGLL1, GAB3, MAMDC2, IFNA6, KCNN2, KALRN, ANK1, PHKA2, COL1A1, CENPC, PPP1R2, NPTN, JAML, NKAIN2, CEP85L, MSTN, MROH7, MYLK3, CXXC5, DMXL2,
LRRC37A3, TET2, AGL, PLXNC1, MB, TNS1, CX3CR1, CSRNP3, MT-ND6, NSRP1, PLCD4, PRSS3P2, PI16, FYCO1, PDCD1LG2, ESR1, UGT3A1, IGFBP5, RCL1, CAPN3, PLEC, RALGAPA1, APCDD1, GEN1, PIEZO2,
MYOM2, CA5B, TBC1D16, SYNM, IRS1, TMEM254, TAS2R31, RBM24, ZXDB, RECK, MEF2C, MTCL3, CPLANE1, TRAF5, SMAD9, MCOLN3, AGMAT, UBA7, RASSF2, LIMCH1, SENP7, KCNJ2, MED13L, COQ9, ARMCX4,
UNC13B, AFDN, SCUBE2, KRT83, IL17D, HMCN1, PCDHB5, TUBG2, ZBED5, ZEB2, IFT172, SRSF2, TAS2R10, FAT1, FBP2, SBF2, TTC28, ZFYVE26, SSPN, ZNF880, TCEAL7, KAT6B, CDRT4, CLEC2D, IKBKB,
MYO18B, SCN2B, GDAP1, IFNA13, ASAP2, NEK1, MAP2K6, DENND11, ZXDA, NRG4, ITGBL1, ZNF287, CALHM5, BTBD9, VPS13B, EFR3B, ORMDL3, MMP16, ZNF260, OR1E1, UPF3A, CDCA7L, MED23, VPS39, TMEM74B,
MCC, DMD, PHACTR2, PRICKLE1, DNAJC28, SEPTIN11, FRAS1, MCM9, FBXW7, SRSF5, LAMB2, NIN, PDE5A, FADS2, CD34, TRPV1, THRSP, WDR7, ABCC9, TAS2R36, CTAGE6, ATXN7L2, YLPM1, SLC38A3, BPTF,
MLEC, E2F8, IGF2, NFIX, PRDM9, TRAK1, MPDZ, LRRTM4, SEMA6A, KMT2D, ADD3, SYNE1, DAPK2, CAV1, SRRM2, SLC12A6, TRPS1, USP48, SNURF, ANKRD26, KLF13, NXPE3, SEMA6D, KDM5A, ORMDL1,
POLE, SCN4A, FTH1, ZNF385C, LRRC17, KMT2A, SUMF1, MYOT, DZIP3, TMEM63A, ZFYVE16, EXOC4, LGALS3, CXCR6, SPATA22, KY, GABBR1, AOC3, TAS2R46, COL1A2, ETAA1, CTDSP2, PAQR9, ZMAT1, NOS1,
CCR3, TMEM182, ARHGAP29, DPH6, STAMBPL1, GSTA2, ITGA7, ENPEP, CYP4X1, MBIP, MRTFB, CEP290, PFKM, VSIG10, CCDC146, SLC36A2, SF1, TRPC1, PAN3, MRPS18C, GPC6, HLTF, PCDHB13, ATP2B4, TAS2R20,
SHPRH, TNXB, MYH3, DAPK1, ANKRD29, SLF1, CTAGE9, ZIC1, PREX2, KCNJ3, TP53INP1, CNOT6L, CCDC171, DOCK8, XK, CD38, CUBN, CRYZL1, GARNL3, IFNA14, AQP7, PTPRB, ITFG1, LMO7, PPP2R1B,
SNRPN, IFNA4, TNXA, ALDH5A1, MED24, PIK3C2B, PODN, ACBD6, LRP6, RUFY3, SLC25A40, DICER1, TAS2R30, RHOBTB1, CARF, ABLIM3, TP63, CD36, OR4M2, NDST1, HOXA9, PRSS42P, MRC2, DIP2B, ARHGAP35,
FLNB, HIBCH, H1-0, JPH1, RASA4, ECHDC2, NAALADL2, LYST, DNMT3A, RXRG, ANKRD44, WSB1, FAM13C, OR9A2, NAV2, TAS2R4, TPCN1, IFIT1B, STX16, CNTRL, CCDC93, PPWD1, AGAP1, SIX1, SEC16B,
ATF7IP, ADAM20, SNX33, NPNT, PRPF18, PILRB, ERBB3, TAS2R50, COL5A2, ADCY7, CTAGE4, SLC2A4, MDN1, SPTBN1, CYP2J2, SAAL1, ATP1B4, PABIR3, MVB12B, ZNF462, SETD4, NES, TMEM234, GABRE, TPM1,
SMG6, ZNF423, GNG2, PEG3, NIPSNAP3A, APLNR, RBFOX2, ITGA9, MAP3K13, LCOR, DHX35, NCOA2, ADGRF4, TRIM52, L2HGDH, ORM2, WDR11, TCF4, DGCR8, POMK, AQP4, BDP1, NKTR, RAPGEF1, FN1,
MIA2, CD248, SLC25A36, TTC3, COL6A1, SLC35E3, GFOD1, ANKFY1, SLC10A7, ZSCAN26, RFX7, FRY, NREP, IFI44, TSPAN2, MLF1, FER, SPRY2, TMEM161B, MYOM3, TRIO, FHL3, ZNF426, CALD1, ZNF706,
ZSCAN20, KIF13A, TAS2R19, LAMA4, PPP1R2P1, GPR21, MYL1, SCN7A, TAS2R13, AMY1B, CMYA5, LRRFIP1, DCHS1, CREBZF, PRSS23, PKD1L1, HMBOX1, ADHFE1, PTPN13, RSKR, MYLK2, TRA2A, CA3, SH3PXD2A, RBM25,
IL17RD, FNDC3A, SORBS2, DMXL1, EBF1, ADCY4, AMY1A, PCDHB8, ANKS1A, ADARB1, HS3ST5, AFF3, SLC15A2, NRP1, LUM, NCOR1, PCDHB14, PDZD2, ZMYM3, CTPS2, COQ10A, GPRASP1, MYOC, MYPN, RNF217,
VPS13C, LENG8, CCDC14, RBMS3, LINC01089, HECTD4, ZNF521, RTTN, GOLGB1, EP300, OGT, COL6A2, RCBTB1, GLCE, ZMYM2, STXBP4, MCTS1, CEP85, SECISBP2L, SYNPO2L, SLC18B1, SLC40A1, MYOZ3, MED13, ZNF431,
CHD3, NMNAT1, OFD1, BHLHE41, AR, TRO, CUTC, FRMPD1, ROBO1, PSD3, DTD2, ASB4, PRSS3, FAM120C, MAGED1, ABCB4, ORM1, PGAM2, MACF1, KMT2C, EML1, SPATA25, SPTAN1, IFNA7, ADAMTSL3,
CACNG6, DKK2, CPED1, IFNA1, FAT4, PLCZ1, HSPA2, OSGEPL1, AKR7L, DAAM1, PCNX1, IFNA8, ETV1, P2RY1, CDON, FXYD6P3, C1QTNF3, TESPA1, THY1, NPY1R, GPATCH11, GSTM5, AADAT, MYOF, IFIT1,
HERC6, SYTL2, LARS2, LRRC37B, SGCD, SUMO2, PCDHGC5, RASSF9, SYNC, IFNA5, CEP192, DIPK1A, MED14, MYO15B, ARHGAP24, LRRC37A2, CHD2, MAGOHB, BTNL9, CAPRIN2, MEIS1, COX20, TRIM45, CTNNA3, ASB16,
AKAP9, CLMN, ZNF600, DOP1B, REEP1, LASP1, CCDC80, ALMS1, SORL1, MBNL1, BAZ2B, FXYD6, TMEM144, MAGI1, GAS7, RBM41, BICC1, SYPL2, SEMA6C, AKR7A3, RNF213, MYH6, ADAMTS12, EPB41L2, MASP1,
CRY2, SHCBP1, FAM111A, KLHL31, MYLIP, WDFY3, ART1, TNRC6C, NFIB, ZRSR2P1, CEP95, ZNF112, PKM, RBAK, RBM3, MAF, XPO4, LSP1, THBS3, RBM43, SYNE3, ATM, OBSL1, CCDC88A, NAALAD2,
KAT2A, TOGARAM1, SHPK, CXCL12, APC, KLHL3, EXT1, CALM1, HOXA5, NPHP1, AHSA2P, OLFML1, LUC7L3, GRK3, TRDN, AMY2B, TAS2R45, HPS4, TRIM7, FREM1, HOXA2, DOP1A, AQP7P3, ELAPOR2, FGF6,
MSS51, TSPYL5, EBF2, ZBTB20, ZNF493, MYORG, TSLIG3B, SNRPA1, ITGA11, MAMSTR, ATP2B2, FGD5, MT-ND5, CPQ, CMA1, TNRC6B, DYNLL2, KLHL13, MYO18A, FZD4, RELN, SCN9A, DDIT4L, CILP, ADAT2,
SUOX, TPI1, HYAL4, KLRG1, SP4, TAL2, FANCC, GAB1, LURAP1, MYSM1, DDX42, OGN, LMOD1, ITGB1BP2, FAXDC2, PACS2, RASSF4, RASA1, RBM12B, GLT8D2, TRPM4, RBM14-RBM4, ABLIM1, XKR6, MYH1,
PDP1, AQP7B, TAF1, FMO4, OR1E3, FAS, LATS1, TOB1, CTNND1, CARNS1, GUCY1A1, SLIT3, MSH2, NOVA1, KBTBD12, MTSS1, TAF15, GPD1, ZFP3, DLC1, SUGP2, OMD, ADGRA3, B3GALT2, RASA4B,
CDC42BPB, SVIL, NAA40, STAC3, SPARC, RPS6KA2, C2CD3, PARD3B, NBEAL1, AHDC1, CLASP1, GYS1, TMEM255A, PLD1, WNT5A, RNF168, ADAM19, OLFML2B, CHD9, NBEA, ECM2, FNBP4, PBX2, USP54, CTAGE8,
SNRNP35, TAF1L, PKD2, PAX3, SPATA20, SLC25A16, DPY19L2P2, IFIT3, ZXDC, PHLDB2, LRIG3, EPM2AIP1, ANKRD50, RBM14, DTX3, ABHD10, COL4A5, VKORC1L1, LUC7L, GSTM1, ZFPM2, IFNA21, DYRK2, FAM217B, SRSF1,
IFT81, CATSPER2, CDH13, TDRD6, TTC17, GALT, TMEM119, KIN, GPAM, NID2, SLC12A2, MED12, PPM1K, ALG6, LRBA, CAPN6, TLN2, KLF12, ABR, ENPP5, IGSF9B, IFNA17, ACCS, ASXL2, ASAP1,
ZNF532, PTER, TRIP4, ASPA, CTAGE15, HERC1, TNFRSF19, ZDHHC11, NCKAP5, GADL1, TULP4, PARP14, PHOSPHO2, AHNAK, MADD, ARGLU1, TSPAN18, TAOK1, SMARCA2, TAS2R14, IHO1, KBTBD3, CLCN1, PPP1R2B, ATP2A1,
ATXN3, MYH10, GRB14, SRCAP, TUBGCP3, ABI3BP, GPT2, TSHZ2, BCLAF3, CCN3, PIKFYVE, ERBB4, PDHA1, POGZ, MYADM, OBSCN, SPICE1, LURAP1L, ANKRD16, BRWD3, NCALD, SLC25A34, PCDHB9, AMT, COBLL1,
IGDCC4, CDK6, PRDM7, AMPD1, IFNA16, ADAM23, SF3A3, CDK5RAP3, ERI2, CECR2, LTBP4, MTMR4, IFT80, ARMCX5-GPRASP2, MFAP5, LSM8, TRMT11, SCRN1, SMC6, RAPGEF2, GPATCH8, NSUN6, CCND2, HGSNAT, TRIM55,
RGN, DROSHA, PLAGL1, ITGA8, METTL2A, DSEL, CACNA1S, PLEKHA5, KMT2E, INO80D, ZNF248, N4BP2, MTARC1, ZNF827, ACAD10, ANKS1B, CBFA2T2, RET, CSAD, NCOA6, NAV1, USP2, AMACR, LTBP1, EPG5,
TCAP, COL4A4, TCF7L2, TOM1L2, AVIL, NIPAL3, FRMD6, PALMD, INMT, IBTK, HEG1, JPH2, MTERF4, AMY1C, TARDBP, LY6G5B, SCN4B, GPR52, NRAP, SMAD2, DIXDC1, MBOAT1, TLCD5, TUBGCP5, ASB10,
SH3YL1, MRAP2, PNISR, KREMEN1, NT5C1A, ZNF711, PRKD1, TET1, METTL2B, GSTA1, PLCB4, OPHN1, ISLR, IGIP, PCDH9, KIF13B, CLCN5, ADCK1, ADAM22, CD274, FMNL3, HMGCS1, ERC1, CERCAM, MPHOSPH9,
FLRT2, SHISA4, GNPTAB, ADAMTS5, SLC41A2, ZNF445, OR6X1, COQ3, STON2, SAMD9L, MYH7B, PPFIBP1, ITGB6, RYR1, TAS2R43, EGFR, IKZF2, FAP, ARHGAP32, COL3A1, CPEB3, MBL1P, DST, SEMA3C, PANK1,
ODF2L, CS, UTRN, ARHGAP18, DCLK1, LRRC37A, UACA, SACS, PRKAG3, PPFIBP2, IFNA10, PCDHB10, ASB14, PRR14L, TUG1, FBXO40, ARID4A, FITM1, NAV3, PBX1, ZNF382, CA14, SPX, ANGPT1, PER3,
KRABD5, ZNF605, PGR, CYP2E1, CYP4V2, FBN1, EWSR1, OSBPL7, MYOM1, LDLRAD4, MAP1B, MEOX2, ALS2, ITFG2, AIG1, QDPR, CNTN1, WDR6, ZGRF1, PTGDR, MFAP4, CTAGE1, PFKFB1, SEC14L5, PPARGC1B,
AMOT, RSAD2, NDRG2, ZHX3, SCAI, POU2F1, PDGFRB, NEXN, LIMA1, MALAT1, ADCY6, CYB5D1, GSN, PTCD2, TNRC6A, C2CD5, ALDH1A2, RAD52, DPY19L2P1, ENC1, RNPC3, HERC2, G0S2, MAU2, DLG2,
GM2A, ITIH4, HLF, SLC60A2, ATRX, CTDSPL, MYH2, SRSF10, MYH7, KLKB1, SIDT2, CREB3L2, IGLL5, TMPRSS5, SLC67A2, GUCY1A2, NSD1, ZFHX4, MYO5A, AGK, AKAP13, ZNF280D, ADPRHL1, RABGAP1L, GSTA3,
FKTN, TENM1, PIGL, TAS2R33, NSUN3, ASB15, PRKN, GIMAP7, GPR135, PTPRS, HCN1, FUNDC1, ACOT11, LEFTY2, MBTD1, BCKDHB, FBXW2, RCAN2, DYNC1I2, FUS, ZNF235, NLRP1, ATP7B, NHLRC2, CDC42BPA,
YTHDC2, TM6SF1, BDH2, TACC2, SEMA5A, KMT5B, ZKSCAN8, CCDC9B, OR4M2B, AKR7A2, USP46, TAMM41, CHRDL1, TP53BP1, NAP1L2, PDPR, PARP4, ARHGAP28, VSTM4, MAP6D1, ZNF383, PPIC, NOTCH3, RBM39, ACAD11,
DET1, NSD3, DGLUCY, ARHGEF10, GGTA1, PYGM, ZC3H13, ZDHHC11B, MYO9A, TTC14, LSM14B, KCNIP2, DUSP10, ST8SIA2, LRIG2, PCOLCE, IFI44L, HJV, NIPSNAP3B, EXTL1, ANK3, PCYOX1, PRPH2, PPP1R3A, AGBL1,
CACNA1C, SLC6A1, PLXDC1, NFAT5, LRMDA, RIMKLB, HLCS, GSTA5, TLR6, CAMK2A, CIRBP, LDB3, FAM78A, HSPG2, SCARA5, CFAP44, DNHD1, PPP1R12B, DDR2, NIPAL2, FILIP1, PRSS1, RWDD3, ITPR2, FGL2,
DOCK1, SEC31B, SMYD1, EPDR1, NICN1, BCL2, RCSD1, ANXA2R, APOBEC2, ARHGAP21, ZNF45, ZNF407, RAD51B, OR4M1, PRSS2, IFNA2, MYCBP2, COL15A1, RBMS2, RESF1, PWWP3B, ETFBKMT, SOX6, GPRASP2, DGKH,
RUNX1T1, MEGF10, SNRNP70, BOD1L1, HELZ, KNTC1, FILIP1L, NRBP2, NEB, TXLNB, ADAMTSL4

Study: GSE48828
